Screen: Cell-essential genes in D341 Med
Species: Homo sapiens
Database: BioGRID ORCS
Cells: D341 Med (Medulloblastoma Cell Line)
Setup: Timecourse, 21 Days
Phenotype: cell proliferation
Library: Avana (CRISPRn, knockout, Cas9)
Format: Pool, negative selection
Genes scored: 17673
Analysis: CERES
Hit criterion: Score.1 (Dependency score) > 0.35 AND Score.2 (FDR) < 0.2
Study: Bandopadhayay P (2019), PMID 31160565

Hits (1703):
UTP4, GINS2, SNRPD1, RAN, POLR2L, PHF5A, WEE1, PSMD14, SARS1, POLR3A, YARS1, TSR1, PSMA1, TRMT112, EIF2S1, MASTL, RFC2, KIF11, DYNLRB1, RPL12, ATP6V0C, TBC1D3C, UTP15, SNRPF, CDC123,
AIRIM, RPS20, DTYMK, PSMD7, RPL18, SNRNP200, PSMA6, ESPL1, DONSON, BUB3, DBR1, NEDD1, RPS11, PSMA2, CDK7, DDX55, WDR43, CCT3, RPS13, POLR2E, POLR2A, RUVBL1, PAFAH1B1, SF3A1, RPS29,
LUC7L3, RPL37, EEF2, RRM2, XPO1, CDK1, MAK16, PRPF19, FARSB, ANKLE2, SMU1, PSMB5, NIP7, PPWD1, TOP2A, ALDOA, VCP, TARS1, ACTL6A, CHAF1B, GINS1, AURKB, RCC1, MTBP, DDX56,
LYRM4, SMC2, MCM5, TRAPPC1, LSM2, SF3B4, POLD3, KARS1, PSMA5, PDRG1, PSMB3, CDCA8, SPC24, SF1, SNRPB, CPSF4, METTL16, CDC16, KPNB1, HNRNPH1, RPA1, NXT1, PSMA3, EXOSC8, ZMAT2,
TXN, ATP6V1F, AARS1, POP5, CLNS1A, NEDD8, CCT4, PLK1, POLR3B, ECD, POLR1A, TRRAP, BUD31, TUBB, PCNA, RPS16, CDC27, PELP1, RPL7, RPL23, TRAPPC3, DHX37, GUK1, RPL4, PRPF8,
SS18L2, WDR82, RBM22, NOP58, RRM1, RPS6, COPB2, ECT2, DUT, CDK9, DHX33, RACK1, SYS1, RPL9, POLR3K, NARS1, RPL11, POLR1C, RABGGTA, HNRNPK, INTS11, POLR3H, CHEK1, MCM7, SAE1,
COPS5, RPP21, CDC45, THAP1, RUVBL2, RRP12, CDAN1, CDC23, SPOUT1, RNGTT, CENPN, GGPS1, RPL19, CARS1, TAF1C, COPB1, DDX49, SF3B3, DNAJC17, DPAGT1, POLR2J, WDR12, TXNL4A, XAB2, RABGGTB,
ELOB, POLR2I, CCT2, ANAPC11, ATP6V1B2, MTOR, HSPA9, SEC13, XRCC6, PWP2, POLR3F, ETF1, POLR2B, SNRPD2, SF3A2, SRSF2, EMC3, LSM8, ALG11, CDC7, RPS9, SDE2, SMC3, CENPK, GTF2A2,
ZPR1, UTP20, NOP56, LRR1, PSMA4, RPL8, TINF2, BUD23, NCBP2, H3C15, RPL14, DNAJC9, UBTF, RPLP2, ATP6V0B, VPS25, MRTO4, SEPHS2, PRC1, SNRNP25, DYNC1H1, PRPF31, CRCP, ISCU, SBDS,
TRNT1, TONSL, PUF60, COPS6, POLE2, YJU2, SSRP1, CSE1L, MIS18A, AFG2B, WDR55, PRIM1, UBE2M, HAUS5, ISY1, POLE, NUDT21, RBM14, NOP2, DDX54, NSF, BIRC5, TICRR, PRELID1, TIMELESS,
PSMB6, TANGO6, FOXD4, RPL31, ORC6, QARS1, WDR18, SSU72, URB1, GAPDH, RSL1D1, THOC7, COPS3, DDB1, EIF3A, GEMIN5, SNRPG, RSL24D1, DHX15, CNOT3, PPP4C, SUPT6H, POLD1, NCBP1, BUB1B,
RPS15A, NOL10, SLU7, NELFB, INTS6, MTREX, RPP40, BCL2L1, EIF4A1, IARS1, NACA, POLR2D, RPL24, NMD3, CTCF, RPL3, U2AF1, NRDE2, EIF3I, WDR1, RPL32, MAD2L2, CDIPT, CDC20, NCAPG,
SNRPC, GSPT1, ELP6, IMP4, CWC22, NUP133, SRSF3, RPL18A, DDX10, NOC3L, SFPQ, DDX41, TUBGCP2, UBL5, CIAO3, ELP5, ERH, MARS1, RPL10A, ZBTB11, PDCD2, RFC3, NOP10, CLP1, SNRPE,
RPL27A, FBL, COPA, RPS19, PSMD1, BORA, BRIX1, RAE1, PRMT1, GTF2B, MYBL2, TUT1, SNRNP35, USP5, PRPF6, HEATR1, SRSF7, NCAPD3, EIF5, SF3B5, TMA16, KIF23, PSMD6, ANAPC2, TOP3A,
CDC5L, PRMT5, LSM7, PSMB4, SNRNP70, INTS3, BYSL, CHERP, CKAP5, GPN2, RPS27A, WDR77, MED11, PRPF38A, HYOU1, RPL5, CAPZB, YKT6, EXOSC5, PSMD4, OSGEP, ARL2, SF3B2, PPA1, PABPC1,
RNPC3, RPL27, WDR75, ATP2A2, EIF3CL, SNW1, PRELID3B, MVK, H2BC11, PSMA7, PLK4, SEH1L, NUF2, GPN1, PPP2CA, HARS1, WARS1, RBBP5, MCM2, RPS28, POLR2C, SBNO1, SYMPK, SNRPA1, TRIAP1,
MDN1, SRP54, DYNC1I2, PFDN2, PDCD11, DHDDS, TTC27, SRSF11, RBM25, MIS12, RAD21, EIF4A3, TIMM10, CHMP4B, RMP64, CPSF1, ARIH1, PAM16, FAU, EIF1AD, POLR1E, DTL, RPP30, MAD2L1, BRF2,
USP36, CTU2, RPS17, POLR1B, HINFP, DCLRE1B, TBC1D3H, NUP43, URM1, TUBG1, WDR74, MCM4, ELP1, CHMP2A, RPLP0, EIF3E, POLR2G, RPS25, PSMC3, ATP6V1A, NAA50, HSPA5, CFAP298, SRBD1, EMC7,
RPL17, PSMD2, CENATAC, RPP14, NUP85, ELP3, MED30, DAD1, COPZ1, UBA3, IPO11, RPF2, PAK1IP1, PPP1R15B, DDX47, MMS22L, NDC80, NOP9, RPS8, ILF3, WDR5, HDAC3, LSM3, PSMD3, NOL9,
ANAPC4, TAF6, NCAPH2, SNU13, DPH3, LTO1, UFD1, RPA3, NFS1, PES1, NOP16, DMAP1, UBE2I, RACGAP1, CHAF1A, IMP3, ACTR6, INTS9, U2AF2, MIS18BP1, PRPF38B, EIF2B3, PMPCB, RBM19, MED8,
PPY, AQR, PSMD13, GPN3, WDHD1, CSTF1, MCM6, NUP93, TRAPPC4, TTI1, JAZF1, EIF5A, PCF11, SHQ1, SEC61A1, SRP14, BCLAF1, CFL1, GTPBP4, RBM8A, NOB1, TRAIP, LONP1, UBA2, RTCB,
RPS3, EIF3G, ZMAT5, RPL36AL, PSMG4, EXOSC2, EXOSC4, NPLOC4, NAA15, CHCHD4, RPL38, BRD4, SENP6, UPF1, NXF1, INTS1, PSMB2, EPRS1, CCND2, TERF2, RPS14, XRN2, ARCN1, UPF2, POLR3C,
RRP1, ZNHIT2, EIF3H, EIF3B, IARS2, SNRNP27, RPS24, RPS18, CHMP6, NOL6, ABCE1, SGF29, ZNF492, METTL14, DHPS, DCTN5, PSMC5, FNTB, PPP1R7, NOP14, KTI12, NCAPG2, CYCS, GRWD1, HJURP,
NRF1, OIP5, RRS1, PMF1, GARS1, SNAPC5, CNIH4, HSPE1, NAE1, LETM1, URI1, SNRPD3, TUBGCP4, AK6, CDT1, INTS5, SRRM1, RAD51, PRPF4, MICOS10, CCNA2, GINS3, GTF2E1, KRI1, NUTF2,
NIFK, RBM28, MYC, PDAP1, NUP98, ILF2, NUP214, GEMIN6, EIF2B2, YRDC, IK, H2BC4, RPLP1, CPSF2, KRTAP4-2, CLTC, TOMM22, XRCC5, LARS1, TPI1, RPL7A, SNAPC1, VARS1, DDX23, PCID2,
MDM2, RPAIN, RBM39, NAPA, GRPEL1, NSA2, NAT10, TUBGCP3, ATR, GINS4, MEPCE, HSPD1, RPP25L, VMA12, RPS23, WBP11, TTF2, KRR1, CRNKL1, SNAPC3, DHX8, CPSF3, RBMXL1, SPC25, CDC37,
AHCTF1, MED4, PPP2R3C, ZNF830, DARS1, TXNRD1, RPL37A, CIAO1, SPRTN, CDK6, TYMS, EIF6, MNAT1, PSME1, EXOSC6, RFC5, CINP, SAP30BP, SMG1, CCT8, POP7, FCF1, UQCRH, AGAP6, ROMO1,
CENPW, RPS12, OTX2, VHL, EXOSC10, TARDBP, PDCD6, INCENP, RBBP4, GNL2, PSMG3, GNB1L, RBBP6, H2BC13, ARMC7, POLR2F, TMED7, PKM, GET3, NUS1, SMARCB1, SAP18, NVL, SCFD1, EP400,
CCT5, UBE2D3, EWSR1, EMC1, BMS1, PPP1R10, SPDYE1, MAGOH, RIOK2, YARS2, ZNF559, IPO13, HMGCS1, TCP1, OTOP1, RPL13, DCTN6, SASS6, IFITM2, AURKA, PHB2, TOPBP1, RUMY2, COPG1, POLA2,
GMPS, BANF1, CUL2, PSMC1, DDX42, TAF2, CSNK2B, ZNF676, TRAPPC11, NCAPD2, ZBTB35, NSMCE1, TAF5, DDX24, MRPS21, PPP1R8, XRCC3, PPARGC1B, RPL15, NMT1, SUPT16H, U2SURP, KANSL3, MED17, SART3,
RBM17, CEP43, RANGAP1, DOHH, XRN1, UBE2L3, SLC35B1, EIF3M, CDC6, WDR24, MFAP1, PREB, ELAC2, EIF3D, TBCB, PLRG1, TAF7, TOMM40, SRSF1, SMC4, RPL26, RIC1, MOCS3, RPA2, CENPH,
SLC7A6OS, PPAN, TBCA, ALG14, SNAPC2, POT1, RPL35, ATL2, H2BC14, NOC4L, ATP6V1C1, RPS5, CEBPZ, NUP160, HAUS1, TTI2, TAF10, KIN, ESF1, ZNHIT6, RTEL1, LSG1, RARS1, TIMM13, MPHOSPH10,
WDR3, RIOK1, CEP131, SEC61G, POLR2K, POLR1H, DSN1, KAT8, TIMM44, NRBP1, LRRC37A3, ZC3H18, ELP2, OR7A17, CDC73, SINHCAF, SEPSECS, RPAP1, RPN1, TOP1, KRABD5, CCNH, PTBP1, ACTR10, NUP88,
HNRNPM, TUBE1, TEDC1, COG3, EIF4E, THG1L, NOL12, HNRNPL, RTTN, KIF18B, PABPN1, TUBGCP5, TXNL4B, EEF1G, METTL3, RNMT, EIF2B1, TPT1, PAXBP1, FIP1L1, MRPL33, GTF2H1, VMP1, TBC1D3B, POLR2H,
PSMC2, PKMYT1, HNRNPU, TBCD, ESS2, WDR70, MYBBP1A, EBNA1BP2, CDK11A, NHP2, MAU2, CCDC174, ATF4, RBBP8, POLD2, AFG2A, NLE1, TTC4, ACTR8, PSTK, GGTLC2, LAMTOR3, TERF1, SOD1, RRN3,
POP1, TBL3, PMPCA, SF3A3, SLC35G6, TPX2, TEN1, VIRMA, PSMG1, SPDL1, RPAP2, NSMCE3, PHF12, IPO7, NUBP2, RPL23A, SMN2, PTPN23, MCM3AP, DHFR, POLR1F, SRP72, METTL1, DDX27, AQP7,
RAD9A, TEX10, CCNK, SRFBP1, PPP1R11, TUBA1C, SF3B1, EIF3F, INTS4, PHB1, ORC3, SMC6, GTF2H4, CTPS1, UTP3, IFITM3, ZNG1B, PGS1, TFIP11, COPE, ATP6V1G1, RTF2, VPS28, ZNF574, EIF1,
YEATS4, CBLL1, OR4F4, CCT6A, UBR4, EFTUD2, EMC4, STX5, CSTF3, SACM1L, LSM4, CEP192, SYF2, POLR3E, DNAJA3, PWP1, POTEG, TSEN2, SMG6, SNAPC4, LSM5, FAM25G, COPS4, KNTC1, SUPT20H,
THAP11, TAF1B, PSMG2, EIF4G1, TNNT2, GOLGA6L10, SUPT5H, NFYC, LSM6, TIPIN, RPTOR, INTS8, NDOR1, TICAM2, EXOSC7, DENR, SCGB1C1, TADA2B, TAMM41, SRCAP, FARSA, ORC5, 729574, ALG2, CACTIN,
TSPYL5, LTV1, CIAO2B, PSMC4, USP8, HAUS6, WDR33, TNPO3, RPL36, ATP6V1E1, UBE2N, CENPA, GTF3A, VMA22, SEM1, LCE1C, NFYB, OR1D2, PSMC6, DNM2, YEATS2, SKP1, ERCC2, ZNF207, SLX9,
KLHL11, PGD, TRAPPC5, SNIP1, DND1, BRF1, CHORDC1, XPO5, ACTR1A, XRCC2, H2BC6, DCTN2, SLC2A1, EXOC5, TSG101, CMPK1, RMI1, HMGN2, RRP7A, RANBP1, DDX20, CTC1, IPO9, PSMD11, AAMP,
H2AC20, TRA2B, VPS51, MED6, CADM4, ANAPC5, GALP, HNRNPC, TCOF1, PNKP, RFC4, NDUFS5, PIK3C3, PFDN6, RRAGA, NAA25, SETD1A, CHCHD1, ARFRP1, SMG5, CHD4, DDOST, STRIP1, RAD51D, NUP205,
COX7C, COX5A, NBPF3, ELL, TFAP4, TTK, CUL1, RPS7, CPNE7, SON, CEP135, NAA20, VPS41, PI4KA, UTP23, GOLGA6L6, ORC1, SUGP1, NAA35, GEMIN7, NOM1, LENG8, CDIN1, EIF4B, EFL1,
PPRC1, GBF1, TBC1D29P, DCTN3, RPS15, HAUS4, GAK, ANKRD20A2P, TELO2, SSB, ZCRB1, TPR, TAF8, MLST8, FNTA, PGAM1, ATP5MF, EEF1A1, MDM4, MED21, SEC16A, OR7A10, MIOS, RPS3A, DR1,
DDX6, SLC39A7, NOL8, DHFR2, OSTC, SMG7, PHC2, GOSR2, DDX19A, BOP1, ZW10, MCMBP, GJA3, KIF14, OR1E2, MCM3, MRPL45, CR1L, RPL34, MED26, PSMB7, GSDMA, CEP55, WNK1, UTP18,
METAP2, PRPF3, LSM10, PPP1R2, USP7, SPCS3, MRPL21, NUDC, SUPV3L1, SDAD1, KNL1, RCL1, UBAP1, PDPK1, NELFA, DDX1, SNF8, ZC3H8, KAT5, TBCC, NUP155, UBR5, MRPL43, PAF1, STIL,
DIS3, ANAPC1, HLA-C, TRPM7, H2BC3, FXN, ZNG1E, KRTAP5-7, GTF2H2C, NUBP1, MRPL4, ZNF253, ACIN1, THOC5, NOTCH2NLA, YTHDF2, NDUFAB1, MRPL10, TAF5L, ADSL, FEN1, GTF2E2, SKP2, EIF4G2, MED22,
GEMIN4, RBM48, TRAPPC8, TBL1XR1, SIN3A, MYO1H, POP4, DNLZ, MVD, DDX18, SMARCE1, ATP5F1E, RGPD6, TTC1, DPH1, H2BC15, FAM86B1, PPIE, MTRNR2L1, TADA3, GNL3, EIF2B4, PPIL2, AHCY, YY1,
ATP6V1D, MED9, CDC42, SART1, DIMT1, MRPS23, NOL11, H2AZ1, DBF4, HYPK, RPS2, CACNB3, SMARCA5, NUP107, CAP1, RBIS, ZNF335, CLSPN, WBP1L, NOP53, COX17, RPL30, STRAP, MARS2, LRRC37B,
RFT1, TARS2, MRPL57, POLR1G, GFM1, CYP4F11, ZNHIT3, MRPL12, SPCS2, GPX4, MED7, TOMM20, PSMD12, TMSB10, SGPP1, LTB4R2, NPEPPS, NSMCE2, ORC4, SMNDC1, KLC2, RRP15, PCBP1, PPP2R1A, PYM1,
THOC3, COPS8, HEMK2, ABCF1, STN1, TRIP6, CDC40, USP17L5, PELO, RPL28, RPL6, DDX51, ARID3A, UTP11, C9orf78, H3-3B, CDK2, PRAMEF6, EXOC3, NCAPH, FMC1-LUC7L2, SRRT, SMC5, TADA1, KIF18A,
LIN54, GMPPB, GABPB1, PHAX, AHCYL1, SEC24C, TBC1D3F, E4F1, RNPS1, KRT16, YAE1, WAC, CRIPTO, MAT2A, GET1, INS, CMTR1, SURF6, DHX16, ALG1L1P, DHX9, EIF2B5, FBXO5, NOPCHAP1, SRP68,
INTS7, CCDC144NL, RREB1, COPS2, PCBP2, FAM32A, RPE, C19orf53, LSM11, TLN1, CHTF8, RAD51C, GPS1, ACTR2, RICTOR, CBX1, OR10H2, SDC1, SEC62, ZNF468, UBA52, AATF, TSEN54, MMS19, CFAP20,
PTCD3, CCDC86, HMGCR, PRKRIP1, DDX59, DICER1, ABHD17A, PNPT1, ALYREF, NDC1, GTF3C5, SF3B6, SCAP, SKIC8, TIMM9, CCNB1, LAMTOR4, SARS2, RPP38, SFSWAP, NUDCD3, EIF2S2, EPC2, STX18, BRIP1,
EEF1B2, HAUS3, CNN2, EMC6, MRPL34, COXFA4, CEACAM6, NR2C2AP, GTF2F2, CYP2A13, GFER, STAT5A, ACD, GTF3C2, NKAPD1, TSSK4, MRE11, TACC3, HSPE1-MOB4, CIAPIN1, CPOX, RTRAF, VPS18, PRPF40A, CCDC144A,
C17orf58, NUP62, NAF1, KANSL2, URB2, CD2BP2, MCL1, CTDP1, VRK1, WDR4, GLE1, PARN, GTF2A1, SET, RPN2, RPL22L1, NUDT4, HARS2, NBEAL1, SSBP3, CTNNBL1, ING3, H2AC13, NPIPA1, DDX11,
NOS1AP, TAF1D, RFC1, RPF1, PTAR1, MYO18A, RPS21, MED28, MBTD1, KRTAP10-9, EEFSEC, THOC1, NIPBL, BANP, BDP1, PNN, C19orf25, BUB1, KRT10, MRPS14, SARNP, PDE4DIP, MRPL39, CTU1, ATXN7L3,
ERVW-1, NHLRC2, GOLGA6A, TMEM258, TSLIG1, WHAMM, ACACA, YBX1, DCPS, PPP1CB, CENPP, H2AX, DPY19L2, MED19, METAP1, CCDC59, WRAP73, ZNF284, VPS35, PLA2G10, MRPS27, RPS27, OLFML3, HAMP, MED10,
NPIPA5, LYZL4, YJU2B, CENPT, USP39, AFG3L2, UTP25, NOL7, USPL1, ACLY, DRAP1, SPICE1, FNBP4, OR4N2, CTBP2, ICE1, MRPL55, SEC61B, PSMD8, CPSF6, REV3L, KCMF1, ELOC, OR5H1, RBAK-RBAKDN,
FIS1, MRPL27, PPIA, ABCC3, ACTR1B, RGP1, GTF3C6, MRPS16, TIMM29, SDHAF2, ZNHIT1, PRRC2A, PDCD7, SLC35G3, NUP50, ZNG1C, RFFL, NDUFB3, INTS14, TFDP1, DHX36, ADAT3, DNAJC11, ANAPC13, CCDC137,
NPAT, TRABD, MFN2, SNUPN, MRPL54, COIL, CDCA5, GTF3C1, KRTAP9-9, H2AC4, FDPS, PFN1, ATP5F1D, ZNF763, TAF6L, VEZT, CIT, SDHC, POGZ, SRP19, ISG20L2, OR11H1, MRPL32, RPS19BP1, KRTAP10-11,
TIMCC, TAF13, RPSA, COG4, CHMP1A, ZRANB2, WDR25, LAMTOR1, NUP35, NOLC1, RCOR1, SDHD, SDF2, NELFCD, CCDC78, SCRN2, AMD1, GOLGA6L1, EGLN2, RNF14, SP2, BTF3L4, SPATA31A6, MAX, PCGF3,
METTL17, RNF20, ERCC3, NUP54, AGAP5, PDK2, TRMT5, HAUS8, EEF2KMT, NELFE, KRTAP9-8, E2F6, UPF3A, ZNF629, ZNF236, CTR9, ZFP69B, RSRC2, NPIPB6, DNAJB11, EXOSC3, RPL17-C18orf32, PACS2, SRPRB, SKA3,
EXOSC1, TSEN34, CFDP1, RFWD3, PSME2, LCN10, TUBB8, MXRA7, CEP68, MRPS12, KANSL1, PARS2, SLC25A10, CEP85, EARS2, MRPS24, SNRNP40, ZFR, MRPL38, PRORP, CAD, ADAM11, DGCR8, PAPOLA, NDUFA11,
RCC1L, H3C13, TRMT61A, MRPS6, TP53RK, LAMTOR2, MRPS11, HSCB, MRPL53, KDM2A, LCE1B, ANKRD49, COG2, GOLGA8R, KMT2D, DOCK6, ATP5F1B, PSG8, EXOC4, NEUROD1, EXOC7, SLC16A5, PPIH, PRR22, PTPA,
BTAF1, ZCCHC9, OR10H1, SLC9B1, GTF2H3, NPM1, RAD17, RARRES2, PC, PRDM10, GAR1, UGT2B11, NUP37, MRPS34, BAP1, TPPP, MANF, CCP110, ATP1A1, TEDC2, SRD5A3, H2BC21, TMEM97, LPA, H3-3A,
TAF1A, ZNF705B, HIRA, HCRTR1, KAT2A, TFAM, SLBP, CYFIP1, ZNF317, DCTN1, VPS52, MAPKAP1, MZF1, TBR1, HLX, KATNB1, PDCD6IP, MTRNR2L8, VPS33A, TPRKB, SEC24A, MRPS25, IFNLR1, NAGLU, MRPL49,
IRS2, MICOS13, H3-5, ZNF254, SPTLC1, MPP3, SPDYE2, PTMA, CRLS1, CEP295, UBE2Z, TMX2, MRPL36, RBM42, FAM161B, SLC25A25, PTTG1, TAF12, COX5B, ELP4, ZNF816-ZNF321P, COX10, BET1, HSPA8, MRPS22,
TMED2, ARL4D, VPS54
